Organism: Homo sapiens
Source: Harmonizome dataset Tahoe Therapeutics Tahoe 100M Perturbation Atlas
Set type: drug perturbation
Association: gene-drug perturbation associations by differential expression of gene following drug perturbation
Measurement: gene expression by RNA-seq

Increased expression (100):
- MYH9 (myosin heavy chain 9)
- VEGFA (vascular endothelial growth factor A)
- EEF2 (eukaryotic translation elongation factor 2)
- IGFN1 (immunoglobulin like and fibronectin type III domain containing 1)
- SPARC (secreted protein acidic and cysteine rich)
- UGCG (UDP-glucose ceramide glucosyltransferase)
- FN1 (fibronectin 1)
- NAV2 (neuron navigator 2)
- NAMPT (nicotinamide phosphoribosyltransferase)
- SOD2 (superoxide dismutase 2)
- PABPC1 (poly(A) binding protein cytoplasmic 1)
- HIF1A (hypoxia inducible factor 1 subunit alpha)
- ELL2 (elongation factor for RNA polymerase II 2)
- ADM (adrenomedullin)
- ARRDC3 (arrestin domain containing 3)
- NDRG1 (N-myc downstream regulated 1)
- OGA (O-GlcNAcase)
- MKI67 (marker of proliferation Ki-67)
- SFTPA2 (surfactant protein A2)
- P4HA1 (prolyl 4-hydroxylase subunit alpha 1)
- ATP13A3 (ATPase 13A3)
- RB1CC1 (RB1 inducible coiled-coil 1)
- HUWE1 (HECT, UBA and WWE domain containing E3 ubiquitin protein ligase 1)
- ANLN (anillin, actin binding protein)
- SPAG9 (sperm associated antigen 9)
- TOP2A (DNA topoisomerase II alpha)
- B2M (beta-2-microglobulin)
- HNRNPA1 (heterogeneous nuclear ribonucleoprotein A1)
- GOLGA4 (golgin A4)
- RBPJ (recombination signal binding protein for immunoglobulin kappa J region)
- FNDC3B (fibronectin type III domain containing 3B)
- MXI1 (MAX interactor 1, dimerization protein)
- ZNF292 (zinc finger protein 292)
- WTAP (WT1 associated protein)
- FLNB (filamin B)
- WDFY1 (WD repeat and FYVE domain containing 1)
- UBA6 (ubiquitin like modifier activating enzyme 6)
- MSN (moesin)
- ARL6IP1 (ARL6 interacting reticulophagy regulator 1)
- NT5C2 (5'-nucleotidase, cytosolic II)
- ESYT2 (extended synaptotagmin 2)
- PPARD (peroxisome proliferator activated receptor delta)
- HELZ (helicase with zinc finger)
- LOC112694756 (uncharaterized LOC112694756)
- NONO (non-POU domain containing octamer binding)
- CENPF (centromere protein F)
- TNIP1 (TNFAIP3 interacting protein 1)
- HSP90AB1 (heat shock protein 90 alpha family class B member 1)
- SPTBN1 (spectrin beta, non-erythrocytic 1)
- EEF1A1 (eukaryotic translation elongation factor 1 alpha 1)
- USP9X (ubiquitin specific peptidase 9 X-linked)
- APP (amyloid beta precursor protein)
- KIF4A (kinesin family member 4A)
- HIVEP2 (HIVEP zinc finger 2)
- RPLP0 (ribosomal protein lateral stalk subunit P0)
- STC1 (stanniocalcin 1)
- LRRFIP1 (LRR binding FLII interacting protein 1)
- FHIP1A (FHF complex subunit HOOK interacting protein 1A)
- CDK19 (cyclin dependent kinase 19)
- CKAP5 (cytoskeleton associated protein 5)
- EIF1 (eukaryotic translation initiation factor 1)
- KLF6 (KLF transcription factor 6)
- LAMP2 (lysosome associated membrane protein 2)
- JMJD1C (jumonji domain containing 1C)
- UBE2H (ubiquitin conjugating enzyme E2 H)
- FLNA (filamin A)
- ANXA2 (annexin A2)
- ICAM1 (intercellular adhesion molecule 1)
- RBCK1 (RANBP2-type and C3HC4-type zinc finger containing 1)
- KDM3A (lysine demethylase 3A)
- WSB1 (WD repeat and SOCS box containing 1)
- ZMIZ1 (zinc finger MIZ-type containing 1)
- FNIP1 (folliculin interacting protein 1)
- POLR2A (RNA polymerase II subunit A)
- RAB1A (RAB1A, member RAS oncogene family)
- DIAPH3 (diaphanous related formin 3)
- PTBP3 (polypyrimidine tract binding protein 3)
- DENND5A (DENN domain containing 5A)
- USP37 (ubiquitin specific peptidase 37)
- PHLDB2 (pleckstrin homology like domain family B member 2)
- LCORL (ligand dependent nuclear receptor corepressor like)
- COPA (coat protein complex I subunit alpha)
- TPX2 (TPX2 microtubule nucleation factor)
- SNX9 (sorting nexin 9)
- EZR (ezrin)
- BHLHE40 (basic helix-loop-helix family member e40)
- TSC22D2 (TSC22 domain family member 2)
- FMNL2 (formin like 2)
- NGLY1 (N-glycanase 1)
- PTMA (prothymosin alpha)
- MATR3 (matrin 3)
- FOXO3 (forkhead box O3)
- CEP250 (centrosomal protein 250)
- PHIP (PHIP subunit of CUL4-Ring ligase complex)
- ANKRD28 (ankyrin repeat domain 28)
- MARCHF6 (membrane associated ring-CH-type finger 6)
- BTAF1 (B-TFIID TATA-box binding protein associated factor 1)
- DSCAM (DS cell adhesion molecule)
- WDR45B (WD repeat domain 45B)
- APLP2 (amyloid beta precursor like protein 2)

Decreased expression (100):
FRMD4A, GLIS3, IQCJ-SCHIP1, HMGA2, VCL, MAGI2, IMMP2L, EXT1, BICC1, IGFBP3, IER3, DST, VCAN, CDH13, IL1RAPL1, PTPRK, ASPH, AGAP1, NAV1, PAPPA, AHNAK, RAI14, TANC2, COL6A3, NHS,
ATRX, TENM2, EGFR, NABP1, TMSB10, MARCKS, SFRP1, TPM1, DIAPH2, ZBTB20, SOX5, SLC35F3, MAML2, TNS3, GPC6, ADAM12, TMEM132D, SAMD3, PSD3, EFNA5, ZSWIM6, HSPA5, GRIN2A, IFIT2, FTL,
IFIT3, UBE2E2, INTS6, COL1A1, ZMYND8, DCBLD2, FRMPD4, NCKAP5, CTSD, RAD51B, TPT1, ABCA1, UTRN, WFDC10B, PARP14, EHBP1, SLC8A1, FBXL7, LOX, RNF213, COL5A1, DPYD, SUPT3H, IFI16, EIF4G3,
AKAP12, MYCBP2, BNC2, SDK1, LPP, PRKCA, SVIL, ARID1B, RRBP1, ITGA3, CNTN6, AUTS2, ADAMTS12, SMYD3, COL6A2, PRR16, SLC38A1, NALF1, PRKG1, WDR27, PALM2AKAP2, EXOC4, ARHGAP24, CLMP, SEMA5A

Set: Cyclosporin A_SNU-423
Cyclosporin A perturbation in SNU-423 cell line (Tahoe Therapeutics)
